Organism: Homo sapiens
Source: CM4AI KOLF21J CRISPRi Gene Perturbation Atlas, Harmonizome

Up-regulated genes (198):
AARSD1, ABCA4, ACSM1, ADCY4, ADGRF1, ADGRF5, ADGRG3, AFAP1L1, AFM, AGK, ALDOB, APOC2, AREG, ARL13A, ARR3, ASB15, AVP, AVPR1A, B3GALT2, B3GNT3, BFAR, BNC1, BPIFB1, C1orf162, CACNA1S,
CACNB1, CAND1, CBX8, CCDC197, CCL5, CD3E, CDCP1, CDH5, CDKN2A, CEACAM16, CELA2A, CELF3, CFAP141, CFAP276, CFAP45, CFHR4, CHST5, CKM, CLCN3, CLEC14A, CMPK2, CNGB3, CNTF, COL4A6, CPA2,
CPN2, CRMP1, CRYZL2P-SEC16B, CSF3R, CSPG4, CYP2D6, DENND2B, DEPP1, DKKL1, DNASE2B, DRC5, EDN2, ELOA2, EPCIP, ERLN, EVPLL, FAH, FAM133A, FAM25A, FCN1, FOSB, FOXA1, FOXI3, GALNTL5, GDAP2,
GFAP, GJD2, GLOD5, GNRH2, GPD1, GPR75, HAMP, HBA2, HCRTR2, HGFAC, HHLA2, HIGD1C, HPX, HS3ST6, IFIT1B, IGFL3, IL12B, IL17REL, IL33, IL40, IRF7, ISL1, KLHDC7A, KRT15, LILRB5,
LOC102724877, LPA, LRP5, LRRC27, MAMLD1, MARCHF4, MARCHF5, MMEL1, MMP20, MS4A6E, MTPAP, MUTYH, MYLK2, NELL1, NFILZ, NRGN, OC90, OLFML1, OR51M1, OR52N2, OR52N5, OR5A1, P2RX6, PADI2, PANO1,
PBX3, PCDHB11, PDILT, PDZD11, PHACTR3, PLEK2, PNMA6F, PPP6R1, PROK1, PSMA8, PSME3IP1, RAD51AP2, RAP1A, RASAL3, RD3, REEP6, RELA, REN, RGPD3, RIBC1, RRAD, RS1, SCNN1G, SDR16C5, SEPTIN12,
SERTM2, SGPP1, SHOX, SIX6, SLC25A22, SLC25A45, SLC26A4, SLC7A13, SLCO1B3, SLU7, SMIM30, SOX17, SPAAR, SPATA3, SPATA9, SPHKAP, SPINT3, SPTY2D1, SRSF12, SULT1A4, SYCP2, SYT15, TAF7L, TAS2R10, TBX10,
TCAF2, TCF21, TFRC, TGFBR3L, TGM4, TMEM132C, TMEM151A, TMIGD3, TMPRSS13, TNFRSF19, TNS3, TRIM7, TRIM74, TSPAN19, TUBA4B, WDR64, WNK3, ZBTB20, ZIC4, ZNF426, ZNF444, ZNF506, ZNF556

Silenced gene: ACSM2A
